# CPC006 PC3 24H-le 135-20.0

Organism: Homo sapiens
Source: Enrichr library LINCS L1000 Chem Pert
Set type: genes differentially expressed after treatment with a drug or compound
Resource: https://clue.io/

Up-regulated or higher (92):
- ABCA4 (ATP binding cassette subfamily A member 4)
- ACTL7A (actin like 7A)
- ADH5 (alcohol dehydrogenase 5 (class III), chi polypeptide)
- ADRB3 (adrenoceptor beta 3)
- AKR1B1 (aldo-keto reductase family 1 member B)
- AKR1C2 (aldo-keto reductase family 1 member C2)
- ALDH1L1 (aldehyde dehydrogenase 1 family member L1)
- ALDH3A2 (aldehyde dehydrogenase 3 family member A2)
- AP2S1 (adaptor related protein complex 2 subunit sigma 1)
- APOE (apolipoprotein E)
- ARIH1 (ariadne RBR E3 ubiquitin protein ligase 1)
- ASRGL1 (asparaginase and isoaspartyl peptidase 1)
- ATF1 (activating transcription factor 1)
- B3GALT4 (beta-1,3-galactosyltransferase 4)
- BICD2 (BICD cargo adaptor 2)
- BIRC2 (baculoviral IAP repeat containing 2)
- BTF3P11 (basic transcription factor 3 pseudogene 11)
- C2CD5 (C2 calcium dependent domain containing 5)
- CA14 (carbonic anhydrase 14)
- CACYBP (calcyclin binding protein)
- CAD (carbamoyl-phosphate synthetase 2, aspartate transcarbamylase, and dihydroorotase)
- CBLL1 (Cbl proto-oncogene like 1)
- CCDC144A (coiled-coil domain containing 144A)
- CCL25 (C-C motif chemokine ligand 25)
- CCR9 (C-C motif chemokine receptor 9)
- CD40 (CD40 molecule)
- CDK10 (cyclin dependent kinase 10)
- CEP72 (centrosomal protein 72)
- CEP76 (centrosomal protein 76)
- CLEC11A (C-type lectin domain containing 11A)
- CPA4 (carboxypeptidase A4)
- CPD (carboxypeptidase D)
- CRY2 (cryptochrome circadian regulator 2)
- CTBP2 (C-terminal binding protein 2)
- CYP2W1 (cytochrome P450 family 2 subfamily W member 1)
- DBP (D-box binding PAR bZIP transcription factor)
- DCAF10 (DDB1 and CUL4 associated factor 10)
- DCAF11 (DDB1 and CUL4 associated factor 11)
- DNAH9 (dynein axonemal heavy chain 9)
- DNMT3L (DNA methyltransferase 3 like)
- DPT (dermatopontin)
- DPYSL4 (dihydropyrimidinase like 4)
- ECEL1 (endothelin converting enzyme like 1)
- EDA (ectodysplasin A)
- EPOR (erythropoietin receptor)
- FBXL6 (F-box and leucine rich repeat protein 6)
- FLJ42627 (uncharacterized LOC645644)
- FOXRED2 (FAD dependent oxidoreductase domain containing 2)
- GAS2 (growth arrest specific 2)
- GDI2 (GDP dissociation inhibitor 2)
- GHR (growth hormone receptor)
- GNAT1 (G protein subunit alpha transducin 1)
- GRID2 (glutamate ionotropic receptor delta type subunit 2)
- GRK6 (G protein-coupled receptor kinase 6)
- GYG2 (glycogenin 2)
- HCRT (hypocretin neuropeptide precursor)
- HEMK1 (HemK methyltransferase 1, mitochondrial release factors N(5)-glutamine)
- HNRNPH3 (heterogeneous nuclear ribonucleoprotein H3)
- HSD17B11 (hydroxysteroid 17-beta dehydrogenase 11)
- HTR5A (5-hydroxytryptamine receptor 5A)
- IGF1R (insulin like growth factor 1 receptor)
- IGFBP1 (insulin like growth factor binding protein 1)
- IL22RA1 (interleukin 22 receptor subunit alpha 1)
- ITFG2 (integrin alpha FG-GAP repeat containing 2)
- ITGA4 (integrin subunit alpha 4)
- ITGB3BP (integrin subunit beta 3 binding protein)
- JMJD7 (jumonji domain containing 7)
- JUN (Jun proto-oncogene, AP-1 transcription factor subunit)
- KCNJ12 (potassium inwardly rectifying channel subfamily J member 12)
- KCNJ5 (potassium inwardly rectifying channel subfamily J member 5)
- LHFPL6 (LHFPL tetraspan subfamily member 6)
- LONP2 (lon peptidase 2, peroxisomal)
- MAIP1 (matrix AAA peptidase interacting protein 1)
- MNAT1 (MNAT1 component of CDK activating kinase)
- MRPL15 (mitochondrial ribosomal protein L15)
- NOTCH1 (notch receptor 1)
- NRP2 (neuropilin 2)
- NUBP2 (NUBP iron-sulfur cluster assembly factor 2, cytosolic)
- PAX4 (paired box 4)
- PHKB (phosphorylase kinase regulatory subunit beta)
- PLCE1 (phospholipase C epsilon 1)
- PLS1 (plastin 1)
- PPIL2 (peptidylprolyl isomerase like 2)
- PTK2B (protein tyrosine kinase 2 beta)
- RBM15B (RNA binding motif protein 15B)
- RRP8 (ribosomal RNA processing 8)
- SGF29 (SAGA complex associated factor 29)
- SNCA (synuclein alpha)
- UBE2C (ubiquitin conjugating enzyme E2 C)
- UBQLN2 (ubiquilin 2)
- VWA7 (von Willebrand factor A domain containing 7)
- ZNF148 (zinc finger protein 148)

Down-regulated or lower (23):
ALDOA, ANKRD13C-DT, ASB1, B4GALT7, CADM4, CALML5, CASP10, CCDC33, CDK5RAP3, DAXX, EGFL6, GABRR2, GPRC5B, GRAMD4, LINC00652, MTCL1, OXCT1, PAFAH1B3, RAI14, TMEM242, ZMYM2, ZNF10, ZNF91
